# Tazarotene_SW 1271

Organism: Homo sapiens
Source: Harmonizome dataset Tahoe Therapeutics Tahoe 100M Perturbation Atlas
Set type: drug perturbation
Association: gene-drug perturbation associations by differential expression of gene following drug perturbation
Measurement: gene expression by RNA-seq

Tazarotene perturbation in SW 1271 cell line (Tahoe Therapeutics)

Increased expression (100):
- KCNMA1 (potassium calcium-activated channel subfamily M alpha 1)
- P4HB (prolyl 4-hydroxylase subunit beta)
- SLC2A3 (solute carrier family 2 member 3)
- PYGL (glycogen phosphorylase L)
- KIF5B (kinesin family member 5B)
- ITGA6 (integrin subunit alpha 6)
- SNX14 (sorting nexin 14)
- ANKRD37 (ankyrin repeat domain 37)
- IGF2 (insulin like growth factor 2)
- LOC102724023 (glutamine amidotransferase class 1 domain containing 3B)
- CTNNA1 (catenin alpha 1)
- HNRNPDL (heterogeneous nuclear ribonucleoprotein D like)
- EPRS1 (glutamyl-prolyl-tRNA synthetase 1)
- NGLY1 (N-glycanase 1)
- ERO1A (endoplasmic reticulum oxidoreductase 1 alpha)
- MYO10 (myosin X)
- PFN1 (profilin 1)
- MAP1B (microtubule associated protein 1B)
- HSPA4 (heat shock protein family A (Hsp70) member 4)
- PTPN14 (protein tyrosine phosphatase non-receptor type 14)
- SRRM2 (serine/arginine repetitive matrix 2)
- SLMAP (sarcolemma associated protein)
- PAPOLA (poly(A) polymerase alpha)
- PRKAR1A (protein kinase cAMP-dependent type I regulatory subunit alpha)
- APLP2 (amyloid beta precursor like protein 2)
- NUCB2 (nucleobindin 2)
- FAM13A (family with sequence similarity 13 member A)
- TRA2A (transformer 2 alpha homolog)
- COG6 (component of oligomeric golgi complex 6)
- PMM2 (phosphomannomutase 2)
- TPST1 (tyrosylprotein sulfotransferase 1)
- ZBTB1 (zinc finger and BTB domain containing 1)
- HMGA1 (high mobility group AT-hook 1)
- TPD52 (tumor protein D52)
- CHD9 (chromodomain helicase DNA binding protein 9)
- PCBP1 (poly(rC) binding protein 1)
- EEF1A1 (eukaryotic translation elongation factor 1 alpha 1)
- ZBTB35 (zinc finger and BTB domain containing 35)
- HDGF (heparin binding growth factor)
- PNISR (PNN interacting serine and arginine rich protein)
- CHD1 (chromodomain helicase DNA binding protein 1)
- TIMP1 (TIMP metallopeptidase inhibitor 1)
- SPOCK1 (SPARC (osteonectin), cwcv and kazal like domains proteoglycan 1)
- CAV2 (caveolin 2)
- SPATS2L (spermatogenesis associated serine rich 2 like)
- GFPT1 (glutamine--fructose-6-phosphate transaminase 1)
- DTNA (dystrobrevin alpha)
- COPG1 (coat protein complex I subunit gamma 1)
- DNMT1 (DNA methyltransferase 1)
- USP37 (ubiquitin specific peptidase 37)
- YWHAG (tyrosine 3-monooxygenase/tryptophan 5-monooxygenase activation protein gamma)
- ITPRID2 (ITPR interacting domain containing 2)
- HSPA8 (heat shock protein family A (Hsp70) member 8)
- ZNF451 (zinc finger protein 451)
- GPC5 (glypican 5)
- NFX1 (nuclear transcription factor, X-box binding 1)
- SERPINE2 (serpin family E member 2)
- TMF1 (TATA element modulatory factor 1)
- SERPINE1 (serpin family E member 1)
- RPL21 (ribosomal protein L21)
- OSBPL6 (oxysterol binding protein like 6)
- NOTCH2 (notch receptor 2)
- ATF4 (activating transcription factor 4)
- CD9 (CD9 molecule)
- SREK1 (splicing regulatory glutamic acid and lysine rich protein 1)
- ZNF277 (zinc finger protein 277)
- EXOC5 (exocyst complex component 5)
- INSIG1 (insulin induced gene 1)
- LRCH1 (leucine rich repeats and calponin homology domain containing 1)
- PRRC1 (proline rich coiled-coil 1)
- ZFYVE28 (zinc finger FYVE-type containing 28)
- PPDPF (pancreatic progenitor cell differentiation and proliferation factor)
- GBE1 (1,4-alpha-glucan branching enzyme 1)
- TFG (trafficking from ER to golgi regulator)
- COL5A1 (collagen type V alpha 1 chain)
- DCP1A (decapping mRNA 1A)
- HERC3 (HECT and RLD domain containing E3 ubiquitin protein ligase 3)
- BHLHE40 (basic helix-loop-helix family member e40)
- ARRDC3 (arrestin domain containing 3)
- PPP4R2 (protein phosphatase 4 regulatory subunit 2)
- PTPRK (protein tyrosine phosphatase receptor type K)
- ECE1 (endothelin converting enzyme 1)
- PRP4K (pre-mRNA processing factor kinase PRP4K)
- SEC23A (SEC23 homolog A, COPII component)
- PTPRM (protein tyrosine phosphatase receptor type M)
- PPP2R1B (protein phosphatase 2 scaffold subunit Abeta)
- DDIT4 (DNA damage inducible transcript 4)
- GOLGA2 (golgin A2)
- GLS2 (glutaminase 2)
- IRF2BP2 (interferon regulatory factor 2 binding protein 2)
- PRKCA (protein kinase C alpha)
- HILPDA (hypoxia inducible lipid droplet associated)
- NPHP3 (nephrocystin 3)
- ADSS2 (adenylosuccinate synthase 2)
- NFIL3 (nuclear factor, interleukin 3 regulated)
- POFUT4 (protein O-fucosyltransferase 4)
- PMEPA1 (prostate transmembrane protein, androgen induced 1)
- MARCHF5 (membrane associated ring-CH-type finger 5)
- TSR1 (TSR1 ribosome maturation factor)
- FN1 (fibronectin 1)

Decreased expression (100):
GAPDH, VIM, OSMR, PHLDB2, SMYD3, ANKRD28, CRIM1, FNDC3B, TPT1, DIAPH3, BASP1, TMSB10, VCL, RBM39, SRGAP1, TAS2R14, SMURF2, NEDD4L, PALM2AKAP2, IMMP2L, DST, YBX3, SAMD4A, DSCAM, PABPC1,
ITGB1, AP3B1, TOP2A, PPP6R3, AHNAK, TAF1D, FMN1, USP34, ACTG1, LOC112694756, TM4SF1, BCAR3, THSD4, NF1, ELL2, PHF14, NALCN, CD44, MAPKAP1, ATF7IP, ZC3HAV1, GOLGA4, ANXA2, YAP1, HNRNPH1,
IGFBP3, IGF2BP3, SLC38A2, SLC36A4, DYNC1H1, ATM, ABL2, CTNND1, LRCH3, DOCK4, EXOC6B, MBNL1, TBC1D5, ERBIN, SMC5, ARL6IP1, GPC6, NCOR1, DEK, FNIP1, BCKDHB, ARID4B, PAFAH1B1, GNAS, DPYD,
TGFBR2, ASXL1, ERC2, SMC4, STARD13, CANX, HP1BP3, CDKAL1, TBC1D8, TMEM263, BRAF, PDE8A, RPL19, RTN4, SEMA3A, NAV3, DDX46, ARHGEF12, KIAA1328, NKTR, RAD21, RANBP17, RIGI, RDX, ABL1
